Organism: Homo sapiens
Source: Harmonizome dataset LINCS L1000 CMAP Chemical Perturbation Consensus Signatures
Set type: small molecule perturbation
Association: gene-small molecule associations by differential expression of gene following small molecule perturbation
Measurement: gene expression by L1000 assay

Increased expression (239):
B4GAT1 PLA2G2A MIR124-1HG POLDIP2 TMEM50B MYOM1 AIP SERPINA3 TAGLN3 ATP12A TSPAN1 RIMS3 RRAS PPP1CA TMT1A DIABLO BARX2 AGT DES TNFSF14 CRYL1 CRYAB FUZ PER1 GFUS
KLHL24 BUD31 MASP1 MAGEH1 BEX4 NIPSNAP1 TCL1A CLEC10A RNF141 GPX3 CSNK2A2 GNAO1 DCXR PHF7 RARRES2 CORO1B NSG2 MARCHF2 MPZL1 CLCN6 CD79B SASH3 GATM RAB11FIP1 ETHE1
TRAK1 F5 ERCC1 FKBP1B CD180 RAB6B DENND1C KCNIP2 GLUL ZDHHC13 CCDC92 TOP6BL SYP SLC17A5 MADCAM1 MYBPC3 SLC7A10 PSMD13 SAMD14 KIF1B MAL ADCY8 MATN1 VRK3 STUM
LILRA4 APBB1IP CRYM TRPM4 NIT1 CD52 CDK5R1 NUPR1 SERPINA10 NEU1 CEPT1 WBP1L UBE2V1 C3 GRIK5 BLNK CARTPT NSFL1C F3 SYN1 ABCG4 CDK2AP2 CD1C HEY1 NFIL3
PHKG2 AK1 BCL7B UTY GNA15 APOC2 IL10RB ATP6V1H TMEM9B SV2A TCEA2 ETFB PLA2G15 PRKCD COPZ2 KIF25 RALY STX7 HSPB8 SLC35C1 RSRC1 IL16 BAMBI HDAC6 CNN1
PAFAH1B3 RCN2 SNAP91 PCSK1N MNMIP1 KIT TP53TG5 CCL21 C3AR1 ENPP1 WFDC1 SVEP1 TNP1 CUEDC2 GSTM3 TM4SF5 SURF1 AP1G2 ENTPD6 BRAF GPR137B TIMP2 LYPD3 MXRA7 AFTPH
HTATIP2 OMG LMAN2L NDUFS8 TUBA1C F2 IFNGR1 LZTFL1 FGGY IRF8 GET1 PHYHIP CIRBP DNM1 TGM3 RAD9A COX7A1 IFT52 ACOT7 PLD2 ATP6V0E2 PSCA DCTN3 SS18L2 TSR2
HAND1 ALS2CL MMP1 APMAP LIN7B PYGB SPP1 FBXL2 KCNK10 RNASE6 CLU ADGRF1 GNG3 SYT2 RUNDC3A TUBA8 PEAK1 HSPH1 CYP2E1 ELAVL4 KIF5A PARD6A TMEM131L RARB USP39
STYXL1 BLK DNAJC3 FTL ZNF552 NFKBIA TSC22D3 PLCG2 RRAGD BTK NDUFB11 NTM LGALS4 SYNDIG1 KLF4 FUCA1 GNG7 S100A14 C4BPA ACTL6B TM7SF2 BCL7A HS3ST1 FANCA PDE6G
MUC5AC GSTA4 POU6F1 C4BPB RPS6KB2 YIPF1 MTFR1 OGDHL SLC35D2 FBXO40 ITIH3 VRTN MUC13 GOT1

Decreased expression (518):
ZNF549, CLCA3P, OR2J3, IFNA8, PAX4, TNP2, ZNF41, CFAP68, RFPL1, IMPG1, ZNF674, TAS2R9, THAP9, PDE6C, ADCY10, AGBL3, ZNF81, BPESC1, CFAP43, KNL1, TSPAN2, CCDC82, SYCE1L, LRAT, KRTAP4-7,
HTN3, TAS2R16, SCN11A, DPPA4, MOS, MUC7, DHFRP3, ADGB, IFNA5, FBXO4, TLL1, PTH, GLRA3, AFAP1, NR5A1, FAM135A, USP53, GUCY2F, TAS2R8, XCR1, NPHP1, ZNF471, VENTXP1, DNAJC28, SSTR1,
CDH9, ZNF214, RBMY2FP, NDUFAF7, MROH9, HNRNPA3P1, LPA, ZNF780B, PDE12, HEXA-AS1, CMKLR2, ZNF80, SLC4A10, GP6, RAB9BP1, OR6A2, CTPS1, DDX17, GTPBP10, ACOXL, RYR3, MGAT4C, BAIAP2L2, PDC, MTMR7,
CDH8, PCDH11X, ZNF695, DDX5, DDX46, MORC1, TAS2R4, HRH4, MCF2L2, MIA2, TRPC5, H2AZ1, FOLH1B, MTRF1L, HNRNPR, CCDC144A, GCM2, HTN1, PPBPP2, OR2F2, TUG1, MIEF1, ABCC9, SMIM2, SLC8A1,
USH2A, ST8SIA3, FOXD3, KCNJ10, KLHL20, POU2F3, RORB, GLRA1, ZNF682, ROCK2, PPWD1, AKR1D1, HCN4, ZBED4, DMP1, DRD3, SPO11, OR2J2, ATXN3L, ESRRB, ZNF613, MTNR1A, DHX15, LGSN, ZBTB33,
ZNF391, KIAA0408, ZNF407, ABCD2, OPRM1, PSIP1, B3GALT1, NOX3, MCM3, AMELX, RBL1, MTUS2, TACR1, DRD4, MAP4K5, OR2B6, GNAT3, PRR16, MCM6, FKRP, ATP1B4, OTUD4, PITPNM3, ZNF234, PAPOLB,
KLHL4, SAGE1, GABRA5, RGSL1, TRPC4, PHF24, DENND5B, SBSPON, MYH15, KRTAP1-3, ANKRD36BP2, FXN, OLAH, NRDE2, SUV39H2, MTNAP1, DGCR8, PHF14, BPNT1, FCGR1A, PCDHGC3, PLA2R1, GRM7, AP4E1, THPO,
TENM1, NIN, HSD3B1, OR7A10, TUBGCP5, RHBDF1, LPAL2, KCNV1, INTS13, RTN4, PPY2P, SULT1E1, USP6NL, OR11A1, CNTLN, SMR3A, KCTD3, CYP24A1, PEX26, SLC25A42, TUBAL3, OMP, ZBTB3, TEX12, CDY1,
CYP3A43, APC, IFNA16, STAG1, THSD4, QTRT2, OR3A1, FAM120C, GRIN2B, AKAP8, STAT1, C3orf36, CCDC121, EMSY, LCOR, CILK1, TNFSF13B, FSTL1, GNGT1, CBLL1, HEATR3, TMEM186, POU1F1, SLTM, IFNA6,
DKC1, THNSL1, TMEM109, TRAPPC11, MTMR8, PAIP1, DCC, PTBP1, DNAH9, MAGEB3, ITGB1BP2, SNX29P2, FBXL7, ZFP69B, BUB3, PDE6H, DGKE, CYP2C19, ZNF480, KCNN2, CHRM3, MSH4, MYO3A, GLYR1, PWAR5,
KRTAP9-9, PRRC2C, ZNF236, CYP19A1, ZNF675, CDKL1, ZNF711, LHCGR, FAM20B, DIAPH3, PKD2L2, HDGF, POU4F3, DNASE2B, LRRTM4, ZNF235, SPACA1, BRD7P3, ADAMTS20, PCDHB8, LINC00588, PLCE1, GS1-600G8.3, CYSLTR1, MYH4,
NARS1, CCAR2, PRDM4, VHL, SMC5, CAPRIN2, TLE2, IL9, LIMCH1, HAUS6, GALR3, MS4A2, S1PR5, ATP5F1A, SENP7, EFCC1, TRAF3IP3, PALB2, ASCL2, POLR3E, SOCS6, SMR3B, WRNIP1, GNRH1, KRT37,
LPAR4, P2RY4, SPDL1, ZNF141, RPS6KA6, IL12B, MAGEC3, WDHD1, MAGEA4, POLR3G, HERC2P3, GNRHR, LRP1B, IL5, XIAP, H2BC17, ARHGAP11A, ALOX12B, PSG3, MAGIX, KERA, HTR4, NUP62CL, QPCTL, LRRC2,
GSC2, KPNA1, BTC, SLC28A2, BCLAF1, SPICE1, FAM13C, GEMIN4, MC4R, PNISR, CLPX, ZNF667, TGFB1I1, KLHDC8A, MLNR, CRHR2, CEP97, UBE3A, CARD10, SH2B1, CDKL5, PCBP1, CEBPD, GPX5, SMC1A,
PRKCQ, MC2R, TMOD2, TRMT44, NPVF, TTI1, OR1E1, C9orf40, DEPDC1B, LARS1, BRCA2, TAS2R7, TMEM158, WDR7, DDX42, FAM186A, ZCCHC4, MC3R, UQCRB, MYRIP, HTR2C, FAM193A, CEP152, HEPH, NANOG,
FOXE3, PRDM14, NPY2R, PRKN, ADAM2, LGALS13, ZNF257, ARHGEF26, PPP4R2, FCN2, ZFX, ZNF74, OR2B2, LIN28A, SCN4A, MRPL36, TTC28, TMA16, RARS2, CPEB3, MAP3K4, RASSF8, SLC22A3, PALMD, PSORS1C1,
RABIF, TULP2, ZC3H11A, TAF1B, SPATA31F2P, PMCHL1, GLS2, EXO5, NAT2, ZNF573, TAAR2, CST1, ADAM3A, H3C1, LRIT1, PSMD7, ADGRV1, OPN1SW, PCNX1, LDHAL6B, ZNF157, SGSM3, P2RY1, HERC4, SLITRK3,
H4C7, OSBP2, DPP8, HIC1, PSG9, DENND2A, CYP7A1, FANCL, SCO2, B3GALT5, H3-4, TMEM254, PBOV1, SRPK1, GABRR1, NOTCH2NLA, C2orf68, RASA1, PCDHA6, HNRNPM, ADRA1D, USP7, HOXB8, HHLA2, MOCOS,
USP25, KRT35, PCNX4, YTHDC2, ADH6, CTAGE1, HAS2, FBXO5, ZBTB6, HNRNPAB, IFNW1, ZFP2, MOG, PF4V1, SOX30, CNKSR2, MAPK1, SRRM2, UBA5, FETUB, DDX19A, SYNCRIP, RNF17, RAVER2, RBM41,
HTR1D, DTWD1, CYP39A1, KRTAP5-9, KPNA5, SLC25A13, USP29, KIAA1549L, TAS2R3, PAQR5, PATJ, BRD8, PTPRR, GRIK1, TMC7, SOX18, AZGP1P1, PLA2G1B, IL17B, NEK1, TMEM11, CYP4B1, SMG7-AS1, CSTF2T, FGF4,
SATB2, SLC47A1, GABRB3, CDYL, TNIP3, ZNF750, BPTF, TTC21B, TAS2R10, CHM, SEPTIN2, ZNF205-AS1, DCAF8, GPLD1, ACSM3, MEIS2, NMBR, NHERF2

Gene set: BRD-K90527476
